CPC013 HT29 6H-BRD-K66254772-10.0
Homo sapiens, Enrichr library LINCS L1000 Chem Pert

Set type: genes differentially expressed after treatment with a drug or compound
Resource: https://clue.io/

Up-regulated or higher (36):
- AASS (aminoadipate-semialdehyde synthase)
- ADH5 (alcohol dehydrogenase 5 (class III), chi polypeptide)
- ALDOB (aldolase, fructose-bisphosphate B)
- ANKRA2 (ankyrin repeat family A member 2)
- ANKRD12 (ankyrin repeat domain 12)
- APOE (apolipoprotein E)
- ATP9B (ATPase phospholipid transporting 9B)
- BCL10 (BCL10 immune signaling adaptor)
- BNC2 (basonuclin zinc finger protein 2)
- BOP1 (BOP1 ribosomal biogenesis factor)
- BSPRY (B-box and SPRY domain containing)
- BTG3 (BTG anti-proliferation factor 3)
- CAPRIN1 (cell cycle associated protein 1)
- CD81 (CD81 molecule)
- CDHR1 (cadherin related family member 1)
- CLN3 (CLN3 lysosomal/endosomal transmembrane protein, battenin)
- DICER1 (dicer 1, ribonuclease III)
- EP300 (EP300 lysine acetyltransferase)
- ERGIC3 (ERGIC and golgi 3)
- ERLIN1 (ER lipid raft associated 1)
- FN1 (fibronectin 1)
- HEBP1 (heme binding protein 1)
- HNF4G (hepatocyte nuclear factor 4 gamma)
- HOMER2 (homer scaffold protein 2)
- HSP90B1 (heat shock protein 90 beta family member 1)
- HSPH1 (heat shock protein family H (Hsp110) member 1)
- KCND3 (potassium voltage-gated channel subfamily D member 3)
- LYRM1 (LYR motif containing 1)
- MNAT1 (MNAT1 component of CDK activating kinase)
- NREP (neuronal regeneration related protein)
- OLFML2B (olfactomedin like 2B)
- PHC1 (polyhomeotic homolog 1)
- POLD4 (DNA polymerase delta 4, accessory subunit)
- PTK2B (protein tyrosine kinase 2 beta)
- SH3BP5 (SH3 domain binding protein 5)
- ZNF586 (zinc finger protein 586)

Down-regulated or lower (17):
- AURKA (aurora kinase A)
- CCDC30 (coiled-coil domain containing 30)
- CDC14B (cell division cycle 14B)
- DNAH6 (dynein axonemal heavy chain 6)
- DTX2 (deltex E3 ubiquitin ligase 2)
- IDH2 (isocitrate dehydrogenase (NADP(+)) 2)
- IL1R1 (interleukin 1 receptor type 1)
- ITGBL1 (integrin subunit beta like 1)
- KIAA0509
- KRT31 (keratin 31)
- MAPKAPK2 (MAPK activated protein kinase 2)
- NOS3 (nitric oxide synthase 3)
- NPAS2 (neuronal PAS domain protein 2)
- RABEPK (Rab9 effector protein with kelch motifs)
- RECK (reversion inducing cysteine rich protein with kazal motifs)
- SMYD3 (SET and MYND domain containing 3)
- SPAG7 (sperm associated antigen 7)
